Gene set: BRD-K52170475
Species: Homo sapiens
Database: Harmonizome dataset LINCS L1000 CMAP Chemical Perturbation Consensus Signatures
Set type: small molecule perturbation
Association: gene-small molecule associations by differential expression of gene following small molecule perturbation
Measurement: gene expression by L1000 assay

Increased expression (162):
ADH1B, FAT4, TMEM50A, SPON1, DMXL1, MTR, FRMD4B, FNBP1, UBR5, SH3PXD2A, PTGIS, ROCK1, TERF1, PPP1R16B, TASOR, PLPPR4, AKAP11, TRAPPC10, BAAT, MTDH, RASSF2, ABCA6, HP, KNG1, MOB1A,
APCS, DHFR, RGS14, SPIN1, DPYSL3, CETN3, NKTR, SLC35E2B, TRIM22, CHD9, EVI5, CCNG1, C7, TDO2, GAS1, ITSN1, ARFGEF1, FGL1, SLC10A1, FKTN, HNRNPA3, DAG1, RB1, KPNA3, LTA,
ZC2HC1A, SUCLA2, MOXD1, ARMC1, ATP10A, AFM, EPYC, VPS13C, SOCS2, FOXO1, AOC3, HNRNPR, TNFRSF8, GPSM2, CDH11, AOX1, ZC3H13, CDO1, PNN, TNPO2, FKBP3, RTF1, GSTA4, CALD1, SNX1,
COL10A1, CES1, MED13, FHOD3, PRKDC, HELZ, TAF2, PRRX1, THBS2, SERPINA10, FGB, F9, SELENOP, HS3ST3A1, F2RL1, CPN2, ATP10B, DCPH1, RASL12, TCEA1, VPS13B, TMX1, EXTL3, BPTF, STAU2,
CAPZA1, F11, AOPEP, WWC2, CDYL, STRN3, REC8, UBE2D2, MYRF, LPIN2, FILIP1L, NHLH2, CCDC69, MFF, SEC23A, PAX5, SAMD9, APOH, BGN, SMCHD1, CYP2E1, SLC19A3, TUT4, MCM4, RECK,
PKD2, GPR153, ZCCHC24, LOXL1, RDH14, ANKRA2, ZDHHC17, MYCBP2, COL5A1, XPO1, HAUS2, ZNF536, PIGZ, ZNF337, ACAA2, SEH1L, RARRES2, CCDC102B, ZNF160, EIF4G2, IL1R1, MAP4K5, SLC38A4, ACYP1, AKAP1,
NDUFV2, MYH11, TARDBP, XPC, SERPINA5, NMT2, UBQLN4, F12, RCN2, SERINC5, MMD, DPP4

Decreased expression (152):
PYCR1, VPS50, P3H2, HLA-DMA, HLA-DRB6, TPD52L2, BTRC, SDF2L1, LYZ, TOR3A, MTMR12, TNFSF13, YIPF2, FABP7, TBC1D30, MYF6, AQP3, DGKE, IFT56, KLRB1, EMC6, AP3S2, CRELD2, PLAUR, TMED3,
CAPN6, ATP6V1F, BAIAP3, KRT33B, HPCAL1, KYNU, BLVRB, MGAT4C, UBE2L3, CACYBP, ARHGAP21, G6PD, FSTL4, SPINT2, ATG101, CASQ2, KSR1, CSTF2, ZNF253, TGFBR1, CD83, PIERCE1, QSOX1, CLIC1, PITPNC1,
KRT33A, TEX41, REPS2, DERL2, OGFOD2, FAM114A1, ABCC8, SLCO1C1, IDI2-AS1, EIF4A1, EIF4EBP1, ACTR3B, LAMA1, S100A8, KCNG1, PHKA1, S100A9, CARD9, SNU13, VCX2, SORCS3, TRMT2B, DUSP13B, SECTM1, SLC39A1,
IFT122, MANBA, SPHK2, DDX10, MTHFR, ETV3, TXLNG, TP53I11, MYL11, SDF4, ZNF280A, MYL4, GLB1L2, PPP1R15A, COX17, DLK1, TMEM147, MOS, DBR1, COPZ1, IL1B, OAZ3, SNTA1, DAP, HERPUD1,
TGFA, H1-10, VAMP8, MLYCD, ARSB, GDNF, CCDC82, MLF1, TWNK, LGALS2, KRT34, DDIT4, ERO1B, PIMREG, MOCOS, YWHAH-AS1, XBP1, PLBD1, CBLL1, DNAJB1, SLC13A2, KPNA1, ABLIM3, FIG4, MB,
ARMCX6, COTL1, CENPBD2P, ECEL1, MECR, STK16, MAGEB2, CHRNB1, STAB2, KAZALD1, ZNF134, UBXN6, RGS2, DLX2, ZNF556, POLR2C, LTF, DCAF17, DCTN5, ZNF473, GPR162, GCAT, BAG3, HNF4G, AFF4,
CSTA, NAP1L2
